Gata1 Truncated Expression ( GATA-1deltaNeodeltaHS mutant) mouse GSE2433 sample 2658
Mus musculus, Enrichr library Gene Perturbations from GEO

Study: GSE2433
Set type: genes differentially expressed after knockdown, knockout, mutation or overexpression of the named gene
Resource: http://www.ncbi.nlm.nih.gov/geo/

Up-regulated or higher (256):
Tomm20, Rps3a1, Trib3, Rpl36a, Rps15, Hsp90aa1, Eno1b, Macroh2a1, Rpl7a, Rpl27a, Rps7, Gm16409, Rpl10a, Rps21, Prkg1, Eef1a1, Rpl28, Gm12191, Slc25a5, Gm5805, Erh, Rpl31-ps12, Ifitm1, Gm6793, Rpl4,
Rps15a, Ybx3, Rpl35a, Cst7, Il18rap, Rplp0, Eef1g, Cdkn1a, H2-K1, Rps2, Rpl18a, Naca, Slc25a11, Myl12b, Rps23, Hmgn2-ps1, Mylk3, Abcg2, Stmn1, Rps20, Mtmr9, Ppia, Snrpb, Mcm7, Srsf5,
Tpt1, Rpl17-ps10, Hspd1, Eef1a2, Rpl18, 3930401B19Rik, 2410006H16Rik, Nedd4, Hmgb3, Tuba1b, LOC100503721, Gapdh, Vamp8, Rnf130, Mt2, Sumo2, H2-T23, Ier3, Gm16374, Eif3f, Gm10269, Hba-a1, Rpl17, Rps26, Cyba,
Snrpg, Alox5, Lmo2, LOC100503055, Sub1, C1qbp, Rpl35, Zfpm1, Eif4a2, Nop56, Pcna, Eif3d, Rpl23, Nucleolin, Phlda1, LOC630855, Spns2, Coro2a, Cd81, Paics, Slc7a5, Rpl22l1, Slc18a2, Rpl14-ps1, 9030425L15Rik,
Rps19, Nrgn, Rps4x, H2-L, Rps17, Rpl37rt, Snrpe, Rbpj, Rps12, Spp1, Gm13430, Rpl32, Ubald2, Atf4, Jun, Fbl, Pdcd4, Mt1, Dctpp1, Asns, Ndufa1, Gm6402, Uba52, Csgalnact2, Cnbp,
Rpl5, Pstpip1, Rps6-ps2, Rps27rt, Impdh2, Cdk1, Phlda3, Egln3, Rpl13, Bbc3, Rpl23a, Psph, Aprt, Eif5a, Gm10709, Rps10, LOC100504949, Gm11847, Rpl26, Gm19579, Gpi1, Rpl38, Nfkb1, Ero1a, Rpl39-ps1,
Gm6756, Rps24, Rps28, Lilrb4a, Rps8, Gm10268, Slc39a4, Rpl7, Apex1, Gm10335, Pgk1, Rpl31-ps17, Snhg8, Fcgr3, Pgam1, Rpl14, Hemgn, Cdc34, Rps18-ps6, Serinc3, Rpl11, Cct2, Gata2, Rasgef1b, Snhg1,
Rps27l, Rplp2, Rps27a, Rcc2, Ncf1, Pabpc1, Zfp36l2, Emilin2, Csf2rb, Mthfd2, Rpl8, Hmgb2, Rpl3, Rps18, LOC100048552, Ran, Rack1, Cks1b, Sord, Sars1, Kctd12, Adgrg1, Rps11, Ier2, Gm8096,
Slc3a2, Rbbp7, Psme1, Set, Npm1, Plscr1, Tfdp1, Rac2, Supt16, Phgdh, Trim28, Rpl34, Zfas1, Gm5643, Anp32b, Def6, Rab38, Perp, Lat, Cmtm7, Rps13, Sqstm1, Eef1b2, Rpl9, Gpc4,
Cks2, Fads2, Gm3150, Eef2, Nars1, Hsp90ab1, Rps16-ps2, Rps6-ps4, Rps9, Rpl15, Gm8225, LOC100044627, Hnrnpf, Rps14, Gm12508, Calm2, Ca2, Gas5, Rpl27, Ncoa4-ps, Eif4b, Rps5, Rpl10, Itgal, Rpl36,
Polr1d, Rpl19, Dusp2, Tmsb4x, Rpn1, Rgs1

Down-regulated or lower (344):
1110059G02Rik, 2610528J11Rik, Abhd16a, Abracl, Acadm, Ackr1, Acsl5, Actg1, Actn1, Actn4, Actr3, Adcy6, Afp, AI447881, AI504432, AI661384, Alb, Alox12, Amd1, Ano6, Anxa5, Ap2m1, Ap2s1, Apoe, Apold1,
Arhgap18, Arhgef7, Arpc4, Arpc5, Arrb2, Asap1, Atosb, Atp5mc3, Atp5me, Atp5pb, Atp6v0c, Atp6v0e, Atp8a1, B2m, Basp1, BC031181, Cald1, Calr, Capn2, Capns1, Casp4, Cavin2, Ccnd2, Cd151, Cd44,
Cd5l, Cd9, Cdkn2d, Cfl1, Chst12, Ckb, Clec1b, Clic4, Clu, Cmas, Cnn2, Cnst, Coa5, Col18a1, Coro1a, Cotl1, Cox6a1, Cpeb4, Ctla2a, Ctla2b, Ctsb, Ctsd, Ctss, Ctsz, Cyb5a,
Daam1, Dad1, Depdc1b, Derl1, Dhcr24, Dmac1, Dnajb11, Dnajb4, Dok2, Dstn, Dusp1, Dusp3, Ebp, Edem1, Ehd3, Ehd4, Emd, Epor, Esam, Esd, Etfb, F13a1, F2rl2, F2rl3, F5,
F8a, Fabp5, Fermt3, Fhod1, Fkbp1a, Fli1, Flna, Flot1, Fos, Fth1, Fxyd5, Fyb1, G6pdx, Gabarap, Gadd45g, Galnt2, Gas2l1, Gata1, Gclm, Gga2, Ghitm, Gltp, Gm12481, GM3601, Gm8894,
Gnaz, Gng11, Gp1ba, Gp1bb, Gp5, Gp9, Gpnmb, Gpx4, Gramd1c, Gsn, Gstt1, Gucy1b1, Gypc, H19, H1f2, H2ac18, H2bc22, H2bc4, Hacd1, Hacd4, Hbb-b1, Hbb-y, Hectd4, Hexa, Hmgcs1,
Hps4, Hsp90b1, Hspa5, Dap, Idi1, Ifi47, Ifitm3, Igtp, Ilk, Inafm2, Inpp5a, Ipo11, Irag1, Isca1, Isg20, Itga2b, Itga6, Itgb2, Itgb3, Jpt1, Kcnk6, Mpp1, Klf2, Klf7, Lamp2,
Ldha, Lgals3, Lgals9, Lgalsl, Lims1, Lmna, Lpcat3, Lyn, Lyz1, Lyz2, Malat1, Man1a, Manf, Mapk6, Max, Mkrn1, Mmrn1, Mpeg1, Mrpl20, Mrtfa, Msrb1, Psap, Mtmr14, Myl12a, Myl6,
Myl9, Mylk, Nckap1, Ndufa3, Ndufa6, Nfe2, Nlk, Nomo1, Nptn, Tec, Nsf, Nudt3, Oaz1-ps, Ostm1, P2rx1, P2ry1, P4hb, Parvb, Pdcd10, Pdcl3, Pde5a, Pdgfb, Pdia6, Pdlim1, Pdlim7,
Pfn1, Plaat3, Plek, Plekho2, Pls1, Pnp, Pnp2, Ppbp, Ppib, Ppif, Ppp1ca, Prkab1, Pros1, Prr13, Prrt4, Cap1, Ptgir, Ptgs1, Pttg1ip, Pxdc1, Rab11a, Rabgap1l, Rac1, Rasa3, Rasgrp2,
Rbfa, Rbpms2, Rbx1-ps, Rexo2, Rgs10, Rgs18, Rida, Rnasek, Rnf11, Zfp36, Rnf19b, Rnh1, Ro60, Rsu1, Rtn3, S100a10, S100a11, Scamp2, Scarb1, Sec61g, Selenop, Selp, Sla, Septin9, Serf2,
Serinc1, Serpinb2, Serpine2, Slain2, Slamf1, Slc14a1, Slc22a23, Slc6a4, Slpi, Smdt1, Smim14, Smim3, Snca, Spcs3, Spry1, Sqle, Srp19, Srp54a, Stx11, Stx7, Syt13, Tacc1, Tal1, Taldo1, Tbxas1,
Tceal8, Me1, Tgfb1, Tgfb1i1, Thbs1, Timp3, Tmem14c, Tmem208, Tmem40, Tmem9b, Tmsb10, Tpm1, Tpm4, Trappc2, Treml1, Trf, Tspan14, Ttr, Tuba1a, Tuba1c, Tuba4a, Tubb1, Tubb2a, Tubb3, Tubb5,
Tubgcp2, Ubash3b, Ube2o, Ube2v1, Unc119, Uso1, Vcl, Vcp, Vim, Vwf, Wbp2, Wdr1, Wipf1, Xpnpep1, Yif1b, Ywhah, Ywhaz, Zfand5, Zyx
